fluoxetine
Homo sapiens, DSigDB

Evidence: expression signature from Connectivity Map microarrays

Down in HL60 cells (2):
EIF5A, LINC00273

Down in MCF7 cells (1):
ANP32A

Up in MCF7 cells (4):
- ATF3 (activating transcription factor 3)
- DDIT4 (DNA damage inducible transcript 4)
- EGR1 (early growth response 1)
- MAFF (MAF bZIP transcription factor F)

Down in PC3 cells (10):
ANP32A CCNE2 KRIT1 PHTF2 RDX SCAMP1 SPTLC1 TAF9B TMED2 UBA6

Up in PC3 cells (4):
EEF1D, FGFBP1, HERPUD1, TRIB3
